Obesity C0028754 mouse GSE4692 sample 319
Mus musculus, Enrichr library Disease Perturbations from GEO

Study: GSE4692
Set type: genes differentially expressed in disease samples or models against controls
Resource: http://www.ncbi.nlm.nih.gov/geo/

Up-regulated or higher (291):
Acaa1a, Ackr3, Acss2, Actn4, Adamts2, Adamts5, Adh1, Agpat2, Akr1a1, Alas1, Alb, Aldh1a1, Aldh6a1, Amotl2, Amy1, Anxa1, Anxa2, Apcdd1, Apoe, App, Aqp1, Aqp7, Arf1, Arl1, Arpc1b,
Art3, Aspn, Atf5, Atp5mc3, Atp5mk, B2m, Bnip3, Bpnt2, C1qa, Ca5a, Calm1, Calu, Cav1, Cavin2, Cavin3, Ccdc80, Ccl6, Cd163, Cd164, Cd1d1, Cd34, Cdc42ep1, Ces1d, Cfd, Chchd2,
Chst1, Cib2, Col18a1, Col1a2, Col4a1, Col5a1, Col5a2, Col6a1, Cox8a, Crtac1, Cryab, Cs, Ctsd, Ctsl, Dab2ip, Dbp, Dcn, Dctn3, Degs1, Dhrs3, Dmrt2, Gpt, Dpt, Dynll1, Ebpl,
Ece1, Ecm1, Edf1, Eef1a1, Eepd1, Efemp1, Ehd2, Lbp, Elovl6, Emc7, Emilin2, Emp1, Eno1b, Nbl1, Extl3, Fabp4, Fads1, Fads3, Fam20c, Fasn, Fbln2, Fbxo22, Fermt2, Fkbp9, Fn1,
Fndc3b, Fzd4, G0s2, Galnt2, Gapdh, Ginm1, Glrx5, Gnas, Gsn, H1f0, H2-Q10, H2ac21, H2bc15, H2bc4, H2bc7, H2bc9, Hba-a1, Hbb-bt, Hcfc1r1, Hdac10, Hmgcs1, Hmgn2, Hp, Hsd11b1, Htra1,
Dap, Ifitm2, Ifitm3, Ifrd1, Igfbp6, Igfbp7, Itga7, Itgb1, Itm2b, Kank3, Lamb2, Ldha, Lep, Lgals1, Lox, Lpgat1, Lrrc59, Ltbp3, Ly6c1, Lzts2, Map1lc3a, Map7d1, Mest, Mfng, Mgp,
Mknk2, Mpc2, Mprip, Mpz, Mrap, Mrpl33, Mrps6, Mup2, Mxra8, Myl6, Nap1l1, Ndrg2, Ndufa13, Nedd8, Nfix, Nid1, Nid2, Nisch, Nme2, Nnat, Npc2, Npdc1, Ntrk2, Nudt18, Nudt4,
Ogn, Olfml1, Optn, Orm1, Ormdl3, P4hb, Palmd, Pam, Parp3, Pck1, Pcolce2, Pcx, Pf4, Phlda3, Phldb1, Pla1a, Plin4, Plpp3, Pmepa1, Podn, Rbp4, Pparg, Ppia, Ppp1r3b, Ppp2r5a,
Prdx5, Prdx6, Prelp, Prnp, Prss23, Prxl2a, Prxl2b, Psmc2, Ptger3, Ptprb, Pttg1ip, Rab2a, Rab34, Rarres2, Rasd1, Rbms1, Retnla, Retnlg, Rgcc, Rhbdf1, Rhoa, Rnh1, Rpl11, Rpl32, Rpl41,
Rps12, S100a11, S100a16, S100a6, Sar1a, Sc5d, Scd1, Scd2, Selenbp2, Selenof, Sem1, Serinc1, Serpina1c, Serpina3c, Serpinb6a, Serpinb6c, Serpine1, Serpine2, Serping1, Serpinh1, Sgce, Slc1a5, Slc22a3, Slc25a1, Slc43a3,
Smdt1, Sod3, Sorbs1, Sort1, Sparc, Sparcl1, Sptbn1, Srebf1, Syap1, Tcf4, Tcim, Tef, Thbd, Timp2, Tm2d2, Tmbim1, Tmbim6, Tmem135, Tmem205, Tmem254, Tmem45b, Tnfrsf1a, Tns2, Tomm6, Trarg1,
Trf, Trp53inp2, Tsc22d1, Tuba1c, Tuba8, Ubc, Ube2c, Uba52, Unc119, Vasn, Vegfb, Vkorc1, Wfdc21, Wwtr1, Ywhae, Zwint

Down-regulated or lower (309):
Aatk, Abcg1, Acadl, Acadvl, Aco2, Acsl1, Acsl5, Acta1, Actb, Actg1, Actr2, Adig, Aldh2, Aldh9a1, Amd1, Angptl4, Apoc1, Apol7c, Arhgap45, Arhgdib, Arl5c, Arpc5, Arxes1, Arxes2, Atp5f1e,
Bcap31, Bcl2a1b, Blnk, Btg1, Btg2, Ca3, Canx, Capza1, Cat, Ccl19, Ccl21a, Ccl21b, CCL21C, Ccl5, Ccl8, Ccnl2, Cct2, Cd19, Cd2, Cd24a, Cd37, Cd3d, Cd3g, Cd47, Cd48,
Cd52, Cd53, Cd72, Cd74, Cd79b, Cd8b1, Cept1, Ces1f, Chpt1, Cidec, Ckm, Clic1, Clptm1l, Clu, Cmbl, Cnbp, Cnn2, Coasy, Coro1b, Cox5a, Cox8b, Cpt2, Csf3r, Ctss, Cxcl12,
Cxcl9, Cxcr5, Cyba, Cyc1, Cyp2e1, Cyp2f2, Cyrib, Ddx17, Decr1, Dgat1, Dgat2, Dhrs7b, Dmac2, Dnajc27, Dnajc7, Drgx, Echdc1, Eef1b2, Eef1g, Eif3f, Eif3h, Eif4a2, Eif4a3, Eno3, Ephx2,
Epsti1, Evl, Ezr, Fam78a, Fau, Fbxo8, Fcrla, Fcrl1, Ftl1, Fv1, Gimap4, Gimap6, Gimap8, Glul, Glycam1, Cycs, Gm5528, Gpd1, Gpr18, Gpx1, Gsta3, Gys2, H2-Aa, H2-Ab1, H2-DMa, H2-DMb2,
H2-Eb1, H2-Oa, H2-Ob, H2-Q5, H2-T23, H2ax, H2az1, Hadh, Hadhb, Hcar1, Hibadh, Hibch, Hnrnpf, Hnrnpm, Hsp90ab1, Hspe1, Hvcn1, Idh3g, Ier5, Ifi205, Ifi30, Ifi47, Il10ra, Il2rg, Lsp1,
Ltb, Ly6d, Ly6e, Lypla2, Lyz1, Lyz2, Map4k1, Mast3, Mcrip2, Mdh2, Mettl13, Mgst1, Mgst2, Ms4a1, Ms4a4b, Ms4a6b, Myl1, Mylip, Mylpf, Nabp1, Nat8l, Ndufa3, Ndufa8, Ndufv1, Net1,
Nkg7, Npm1, Nsa2, Nup210, Nxf1, Oaz1, Ogdh, Pagr1a, Patj, Pcbp2, Pcif1, Pck2, Pdhb, Pdk4, Plac8, Plbd1, Pnpla2, Ppa1, Prdx3, Psenen, Psmb7, Psmb8, Ptges3, Ptpn22, Ptpn6,
Ptprcap, Pvalb, Rac2, Rack1, Rnase6, Rnaset2b, Rpl10a, Rpl12, Rpl13a, Rpl17, Rpl18, Rpl18a, Rpl19, Rpl26, Rpl27, Rpl28, Rpl3, Rpl30, Rpl31, Rpl34, Rpl35, Rpl35a, Rpl36al, Rpl36a, Rpl37a, Rpl38,
Rpl5, Rpl6, Rpl7, Rpl9, Rplp0, Rplp2, Rps10, Rps11, Rps13, Rps14, Rps15, Rps15a, Rps17, Rps18, Rps19, Rps23, Rps24, Rps25, Rps26, Rps27a, Rps28, Rps29, Rps3a1, Rps5, Rps6,
Rps7, Rps8, Samd9l, Satb1, Sdha, Selenop, Sell, Selplg, Serbp1, Serp1, Set, Sh3bgrl3, Shisa5, Sidt2, Siglech, Sipa1, Skp1, Slc22a21, Slc27a1, Slc7a10, Snn, Snrpg, Snx2, Sorl1, Srgn,
Srrm2, Stat1, Steap4, Tbc1d10c, Me1, Tgtp1, Thrsp, Timd4, Tmem120a, Tmem123, Tmsb10, Tmsb4x, Tnnc2, Tnni2, Tnnt3, Lcp1, Tspan12, Tuba1a, Tuba4a, U2af1, Uba7, Ucp1, Unc93b1, Uqcr10, Uqcrfs1,
Vim, Xbp1, Ywhaz, Zbtb7c, Zfp36l1, Zfp622, Zmym5
